Organism: Homo sapiens
Source: Harmonizome dataset NIBR DRUG-seq U2OS MoA Box Gene Expression Profiles
Set type: drug perturbation
Association: gene-drug perturbation associations by differential expression of gene following drug perturbation
Measurement: gene expression by RNA-seq

Increased expression (14):
EPHA2, MMP24OS, ZNF404, RBM8A, RTTN, TMA7, TRAPPC3, CFAP69, NTRK3, MBD3L5, TLE2, RPL35A, TIPARP, GJB3

Decreased expression (1068):
MGST3, MELK, LRRC8A, TOR1AIP2, SLC12A9, GINS4, MICOS13, UBE2D3, NSA2, SAP130, EMC3, DNAJB2, SRSF1, SUPT4H1, GTF3C5, HDAC3, MIMS2, NSMCE1, SUV39H1, TAF13, CDC45, PAFAH1B1, COMMD7, EMC8, MEPCE,
CSTF3, NACA2, HNRNPA0, THAP11, MPC1, AEN, PPP1R7, MRPS10, NDUFA12, DDX41, PDRG1, PARP1, RPN1, LRRC59, SDF2L1, SLC66A2, CDKN2D, SLC25A1, P3H4, PAFAH1B2, DNTTIP1, PSMF1, NCOR1, SDC2, PEX19,
NAA50, MED24, GLRX, DRAP1, SAE1, TNFRSF1A, MRPS6, PDAP1, PGAM5, UCK2, MLXIPL, MANEAL, NAA60, TTL, PTPN18, RBBP4, CCS, ATP5F1D, BLVRA, MORF4L2, IVD, CNBP, DYNC1LI2, VPS35, MFAP5,
TMEM222, SMCO4, CSNK1G1, PMF1-BGLAP, PGRMC1, ERH, E4F1, MMP24, CSNK2A2, TIMM17A, IRS1, WDR18, TSPAN4, AP2A1, SH3GLB1, ZBED4, PTK7, KDELR1, CMC2, COPS9, ENKD1, UBE2E2, OTULIN, TRRAP, MRGBP,
PRPS2, FAM89B, SACK1D, BSG, EIF4E2, ALOX5, NFKB1, YWHAZ, STX5, SNAPIN, SAMD4A, HACD1, ACYP1, STAMBP, RRAGA, MCFD2, RAP1GDS1, BAZ2A, NOSIP, HSPA9, TRIR, CENPB, F2R, TOM1, OSER1,
UCK1, CCDC80, SNAP47, CRABP2, NTAN1, ATP6V1G1, TSTD1, PPM1F, DNAJC5, KLHL36, CCDC3, CTDSP2, BNIP2, CANT1, TIMP3, BCL7B, RNF115, TSPAN3, TP53, GOLT1A, TACO1, SERF1A, C19orf12, BUB3, ERCC3,
BOK, HAX1, ELP6, IL10RB, ATF6, ARL8A, CCT8, BCAS4, AGO2, RPUSD2, PPOX, PPT1, PPP1R26, TMED1, ROGDI, TLK2, CNFN, COL4A1, ARMC7, MRPL45, RHOB, MAN2A1, RNF216, DPH5, DDX19A,
SCAMP2, RNASEH2C, PPP2CA, MAD2L2, COMMD9, MRPL53, PHLDB2, REX1BD, QSOX1, YRDC, POFUT1, TMEM203, SEC22C, KIF23, SVBP, PWWP3A, TMEM14A, PSEN1, TMEM14C, RMI2, LGMN, FIBCD1, TCF7L1, SRPX, NRM,
TIMM22, UBL7, HADHB, CDC42SE1, NFYC, GM2A, TAX1BP1, ZFYVE26, RAD21, RUVBL1, PNMA6A, USO1, MSRB3, HENMT1, MEAF6, MPRIP, MMAB, ACTR2, PHAX, PPY, SLC35B1, ALDH3B1, LRRN1, PCBP4, SRP68,
PTP4A2, CEP89, MICAL2, ECSIT, STAT3, DGAT1, SPATS2L, EXO5, CYFIP2, SERPINB6, NOTCH2NLC, TRAIP, DHX33, GALK1, LRRC47, KIAA0930, LBR, ASB6, CDC27, SLC19A1, TMX1, MLH1, YY1, GNB5, RRM2,
SNX1, FURIN, NCBP1, SPNS1, ZNF473, ABHD10, ANP32A, NAA20, GATAD2A, EIF4ENIF1, DNAJC21, RPS6KA1, SMCHD1, GPKOW, UCP2, RELL1, COPS7A, ASPHD2, RUFY1, DSN1, ORC4, TCTN3, ARFIP2, MPV17, SERTAD1,
UROS, TRIP12, NUCB2, SALL2, GDF11, PPP6R3, SFXN5, TBPL1, VPS72, NAA40, NEDD4L, SUN1, PMPCA, RFC2, DRC4, RNF220, OSBPL9, RAB32, RNF34, TCEAL4, OSBPL2, SLC35E1, SMIM26, RWDD2B, SUN2,
PPM1A, ATP6V0D1, CMTM8, REEP5, PFKM, ABCD4, BYSL, MRPS34, PPP1R11, FANCI, RBM22, LIMS1, DCXR, SNAPC2, TNNT1, YLPM1, CHAMP1, HTRA2, MED16, LRRC42, MCM3AP, U2SURP, DNAJC19, CTSV, SREBF2,
TRMT5, TMEM214, JUN, RASA4B, UBE2E1, PPP2CB, ARPC1A, AP3S2, VTA1, CYTH2, NDUFS1, ELOA, IGFBP6, PTPN14, RBBP6, AK1, TCTA, NDUFV2, TGFBR2, JAGN1, ILF2, PIAS1, MYCBP, MAGED2, NIPSNAP2,
MCMBP, GLG1, ATP5PD, ARHGAP10, NOMO1, BEX2, METTL9, PSMC3IP, SMIM29, SPANXB1, CASP4, EFHD2, MAGEC1, NSUN2, PRPF4, SIPA1, RPL26L1, SF3B1, NCAM1, BTN3A3, TOP2B, FAM229B, PDS5A, IFNAR1, P4HTM,
KLHDC3, CDS2, PRCC, HEXIM1, LSM14A, TBC1D13, RNF145, ATP5MGL, CCDC107, JMJD4, MAP4K4, SLC25A15, SPAG7, BMERB1, HHATL, MRAS, NUFIP2, EED, VPS35L, GLYAT, UNC119B, BBC3, ENC1, MYCBP2, ERAL1,
DDX23, SUPT6H, ADNP2, NOMO2, PCGF5, SQLE, GSK3B, APH1B, RPN2, PSMB5, GIT1, PXMP4, AGPAT1, ALAS1, PITHD1, SERTAD4, NOTCH3, CFDP1, GID8, CRMP1, PLOD3, PI4K2A, GTSE1, RSAD1, RPS15A,
ERCC8, GSTT2, C14orf119, SFPQ, MYO10, RPL30, THOC7, HSD17B4, SNTA1, RPL32, MEX3C, DPEP3, ATL3, TYW2, DGCR8, CDKN1B, SCAF1, BANF1, HYLS1, CLPX, TXNRD1, UNC119, KNOP1, PMPCB, BID,
DNAAF2, SLC26A6, SLC39A3, TMEM184B, ZMAT5, SRSF8, SLC7A6, CALCOCO2, AEBP1, TGIF1, MIF4GD, SELENOT, ARPC5, CASC3, TMSB15B, HCFC1R1, ZFAND2B, ARFGAP3, SRGAP2, C9orf85, RXRB, TMEM219, ARPC2, RETREG3, TXNDC5,
EID2, TUBGCP2, RTL10, CYB561D2, PRKAR2A, PHLDA1, RNF38, COG5, MRNIP, SSR1, DEDD, TMEM50B, IGFBP7, GET3, CAND1, CCDC32, HIBADH, PREPL, KIAA0232, FECH, RNF10, MRRF, SLC7A5, LPCAT3, VAPB,
HAGHL, PHF1, PPIF, FLNB, ST13, FYTTD1, TMEM54, TXLNA, CHURC1, COL5A1, ANP32E, FNBP1L, POLD2, DHRS4L2, RAI1, TOMM70, DDX56, AIFM2, EPS8L2, STX16, MDM4, CEP131, RGS10, BCCIP, LAMP2,
WNT5A, XBP1, CYSTM1, PIEZO1, PHTF2, ACKR3, MMD, WRNIP1, TANK, PRIM2, DNM1L, ZW10, MKS1, MED27, NAT10, SNX17, NDUFA2, RAB3B, CNOT11, AGFG1, EEF1E1, LOX, RCE1, ACO2, B9D1,
GTSF1, RAB40C, SLC25A13, S100A13, HDAC6, LMNB2, OPA3, COX6A1, MED14, CTNNAL1, IKBIP, MAP2K3, SERPINB1, SGTA, CDH13, NHSL2, RTN4R, RRAS2, WDR76, ATP8B3, ZNF280D, BEND7, BBIP1, NOL3, VPS39,
KAT8, VKORC1, SEC23B, CREB5, KRTAP2-3, TAF7, UBALD2, PIP4K2B, CD70, PPP1R14C, KHNYN, CLIP4, DNAJC15, ETF1, GNL3, ATAD3A, AQR, UFC1, ADIPOR1, KIAA0319L, CHMP7, PTBP3, ZFAND5, RGL2, TMEM120A,
MFN1, SAP30BP, KREMEN2, KTN1, SDHAF3, PDPN, RDX, PHF19, RRAS, GOLPH3L, NDEL1, PLCB3, HSBP1, CDC42SE2, TPR, SPATA33, GORASP2, SH2D5, CDC50A, DHRS2, BRD8, GANAB, ZNF691, CIAO2A, WWC2,
CNOT10, PKN1, PBRM1, RAB6D, NKAPD1, ADI1, NEDD8, LMAN1, ADO, PPIL1, C1GALT1, STAG2, SLC44A1, POMZP3, RILPL2, EIF4A3, IFI30, MAGED1, MAPK9, RBBP8, STOM, TUSC1, FAM234A, SDHA, ARL4D,
TELO2, STARD4, SMNDC1, DHRS11, USF2, CDK5RAP2, SPHK1, FAM20C, YAP1, PMEPA1, FXR1, CHST14, DOK7, COPG1, SMAD5, TTYH3, AKAP8L, PFKL, TYMS, REPS1, CCL26, FAM110A, MPHOSPH6, NSF, AKAP12,
EFEMP1, IARS2, ANKRD28, LZTS2, BTG3, TMEM37, ANTXR1, TWF1, NUP42, TMED5, PEX13, EHMT1, SHQ1, SH3BP5, SVIP, EXOC3, ICE2, PHF8, INTS9, FBXO28, CHPF, VMA12, TOR1A, HMBOX1, GDPD5,
SSBP1, SRP14, EXOC5, LPCAT1, P3H3, CFL2, DOCK6, FUOM, CCDC25, TTI1, R3HCC1L, DAND5, SF1, IDE, MSH2, SCLY, LGALSL, LETMD1, SPOUT1, FLYWCH1, FADD, MED13, SLC39A14, RRP12, BET1,
PMM1, DGCR2, GTF2H5, EIF2B3, TUBGCP4, ZNF133, COG4, DDX39A, CRLS1, PDP2, TLCD3A, HMBS, MZT1, PROCR, SFXN2, CPPED1, DARS2, CIB2, CCDC167, OLA1, PRRC1, NOL7, IP6K2, KPNA6, JTB,
PREB, STOML2, RNF121, DTD1, FEZ2, COX5B, MAT2B, SRSF7, VBP1, DUT, HSDL1, PRMT2IP, MAPRE3, GMPPB, PIKFYVE, CTR9, CEP57L1, FEM1B, C5orf24, SRRM5, FGF1, PIGV, NOP2, NAGA, PLAA,
FHL2, ARSA, GMPPA, MFAP1, C2orf42, UCHL3, NMRK1, UBA3, NEFL, PLEKHG2, WDR77, SHMT1, LIX1L, LAMC2, DENND11, CD46, MUL1, TWIST2, PRKAR1A, UBXN1, SPTLC1, TMEM186, ANKRD10, KANK2, CREB3L1,
THG1L, CISD2, AASDH, PCGF2, COA7, KDM5A, RAP1A, FKBP14, YES1, ESD, MFN2, SP3, ZNHIT1, ZRANB1, UBN1, LAPTM4A, ARMC1, ACAA2, ALCAM, PPM1B, ZFP64, PLK3, RMND5A, ALG3, PDF,
SNRPD2, VKORC1L1, EPB41L3, RRP8, VEZF1, SMIM44, PRCP, TIGD2, DDHD1, DNAJB1, CLASP1, TLE5, PCYOX1, GTF3C1, POLR3E, ELOC, YEATS2, RFC5, NBDY, RAB35, EIF4A2, RND3, PRXL2C, TMEM11, FSTL1,
TCEAL8, CENPVL3, POMT1, CCNI, MTFMT, LRRC58, SERTAD3, TSPAN6, MVK, CDR2, PARVG, WHR1, PARL, WAC, METAP2, BECN1, VDAC2, APLP2, MBNL1, SLC31A1, STK24, ADORA2B, PYM1, CNPPD1, RANBP1,
CCNF, TMEM60, FLRT2, COPS2, AP1G2, FOXS1, GMDS, CENPT, DCUN1D2, ALG1, LIN52, TXNDC11, EIF3D, CDCA7L, GNPTAB, GEMIN7, ATAD2, CPSF7, BLM, TMEM87A, DDTL, PARP3, CLSPN, TBK1, MRM3,
CEP250, LANCL2, TGFBI, AP3B1, RBL2, RUNX2, AVEN, MSTO1, FAM168A, LZTS3, SMOX, LOC102724023, SIPA1L1, OARD1, LAMTOR2, MRPL41, PEBP1, PNISR, TCAIM, TNFAIP1, MRPL37, SNAP23, CERK, CAPZA2, EIF3L,
KIF20B, BRD9, TRIM33, MTMR3, AP5M1, CENPS-CORT, NUDCD1, MTUS1, ZHX1, USP42, YPEL5, DCBLD1, PSMB9, SLC35D2, KIF2A, LAPTM4B, C12orf43, ZNF232, AP3S1, ERGIC1, NAGLU, DPY30, TBL1XR1, ANKH, CNTNAP2,
HMGB3, SELENOO, CAAP1, DESI2, CCDC6, SEC24A, ANAPC15, PHPT1, MTURN, PITPNM1, VIRMA, CDH2, BANP, COLGALT1, PNPLA6, BCL2L13, MTERF4, PCID2, USP38, NSG1, PTPN2, PEX16, MAPK1IP1L, PNO1, RNASEH1,
PRKRIP1, SERINC1, CPOX, YY1AP1, SAMD11, KIFC3, GADD45B, GATC, LYRM1, SMARCAD1, NDUFB6, SSBP3, NCOA3, PAAF1, CCNB1IP1, PICALM, AP2A2, CHCHD1, EEF1AKMT4, RPS23, SDC3, PCYT2, C6orf15, ORMDL3, COPZ2,
ENOSF1, NBPF12, TUBA1A, JARID2, LRCH3, OCLN, P4HA2, NCAPG, EPHB6, PRPF38B, AASDHPPT, CD58, CCBE1, SERPINE1, COG1, SYVN1, MRPL19, RAB22A, ST20-MTHFS, WDR43, PRIM1, ZFYVE27, DYSF, CXADR, PSAT1,
SMARCC1, TTC39B, PCDHGA1, MLLT1, PCDHB16, RAB5IF, MN1, TBC1D14, SURF2, DDX60L, URGCP-MRPS24, KCTD15, LANCL1, RPL36A, USP46, ZNF326, FTO, NACA, SAFB2, DDX50, NFE2L1, PCSK1N, NCAPD3, ZNF655, ANKLE2,
ADSL, SRPX2, S1PR3, ELMO2, CHMP1B, CD9, LZIC, TMPRSS4, SPRED2, ARHGEF17, PIGX, SRPRB, ING1, GOLGB1, C16orf95, PIGC, TEX264, FASTKD5

Set: BA-77-US35_0.1uM
Dose=0.1uM, 2-(3,5-dimethoxybenzoyl)-N-(1-naphthyl)hydrazinecarboxamide, Drugs Acting on Orphan G-Protein Coupled Receptors (GPR);GPR139 agonist targeting GPR139 (Novartis, 3376937)
Link: https://pubchem.ncbi.nlm.nih.gov/compound/3376937
